Organism: Homo sapiens
Source: Enrichr library L1000 Kinase and GPCR Perturbations
Set type: genes differentially expressed after knockdown, knockout, mutation or overexpression of the named gene
Resource: https://clue.io/

Up-regulated or higher (300):
ABL2, ACTMAP, ACTN3, ADAM11, ADAM3A, ADAMTS6, ADAMTS7, ADCY1, ADCYAP1, ADRA1A, ALX3, AMPH, AP3S1, APBB3, APEX2, APOBR, APOL5, AR, ARAP3, ARHGEF15, ARL3, ARSD, ATP1B2, ATPAF2, AVPR2,
B3GALT1, BAIAP3, BCKDK, BRME1, C19orf73, C1orf50, CABP2, CACNB4, CADM3, CBFA2T3, CBX2, CCR3, CD2BP2, CD33, CDADC1, CDHR1, CDHR5, CDK18, CDX1, CEP192, CEP295, CHAD, CHAF1A, CHRNA4, CHRNG,
CLDN9, CNOT2, COL9A1, COQ8B, CPLANE2, CRACDL, CREBL2, CRHR1, CRYBB2, CSF1, CSRNP3, CTAGE11P, CXCL11, CYLD, CYP2U1, DARS1, DBP, DCAF6, DCLK2, DDO, DENND1C, DLG3, DNAAF1, DNAH6, DNAH9,
DNAI1, DNAJB5, DNAJC17, DRD3, DYRK2, EFHC2, EIF4EBP2, EMSY, EPB42, EPCIP, ESRRB, EVI5, EWSR1, FAM131B, FAM182A, FAM186A, FLJ20712, FLJ21369, FMR1, FN3K, FOXE3, FRMD1, FRMD4A, FRMPD4, FRYL,
GABRB2, GCK, GHRHR, GK2, GMEB1, GOLGA2P5, GPR32, GRIA4, GRID2, GRIK2, GRIN2B, GRIP1, GSTT4, GTPBP3, HBP1, HCN4, HESX1, HHLA1, HIGD1B, HLX, HNF4A, HNRNPA3, HR44, HRH4, HS6ST1,
HTN1, IFT22, IKZF3, IL1A, IL25, IL9R, IRF5, ITSN1, IVD, JMJD4, JPH2, KANK1, KCNB2, KCNJ16, KCNJ8, KHDC4, KIF16B, KIF25-AS1, KIF26B, KIF3B, KIR2DL4, KIR2DS2, KIR2DS3, KIR3DL1, KLF1,
KLHL1, KMT2A, KRT31, KRT37, LCOR, LINC01558, LOC220077, LONP2, LRP2BP, LRRN2, LUZP4, MAB21L1, MAOB, MAP2K7, MAU2, MC3R, MGC12488, MIER2, MINDY2, MIR622, MKRN7P, MSI1, MTMR10, MTRF1L, MYL4,
MYO3A, NABP1, NAGA, NCKAP1, NCR2, NDOR1, NDUFB8, NEB, NEK11, NGB, NOS1, NOVA2, NPAP1, NPRL2, NRXN1, OFD1, OR10H2, OR10J1, OR12D3, OR1D2, OR1E1, OR2B6, OR2F1, OR7C2, OXSR1,
P2RX6, PAX3, PAX4, PDE11A, PDE6B, PDGFRB, PFKFB1, PGAP1, PGK1, PGR, PHAF1, PIM1, PIR, PLOD1, PLXNB2, PNRC1, PPBPP2, PPP1R37, PPP2R5E, PRDM11, PRKDC, PROP1, PRR5L, PRRG3, PSG2,
PTPRB, PWP1, RAB11B, RAB36, RAB40A, RAD23A, RAP1A, RBM12, REV1, RGSL1, RHPN1-AS1, RNF19B, RO60, RPAP2, RPGRIP1, RPGRIP1L, RPL10, RREB1, RSPH6A, S1PR5, SCNN1B, SEC24D, SH3BGR, SH3BP5, SHANK1,
SIRPA, SLC27A3, SLC35E3, SLC48A1, SLC4A3, SLC66A3, SLC6A9, SLITRK2, SMARCAL1, SOX14, SPATA6L, SSPN, TARS2, TAS2R1, TAS2R14, TAS2R8, TAX1BP1, TBC1D2B, TBR1, TCEA2, TCF20, TEAD3, TEP1, THPO, TLE2,
TLR3, TMEM143, TMEM212, TMT1A, TNNI3K, TRBV10-2, TREM1, TTLL5, TUBB4A, TWIST1, TYMS, UBE2K, UBTD1, USP53, VPS50, VPS53, WARS1, WDR41, WRNIP1, ZBTB22, ZBTB7A, ZC3H3, ZC3H7B, ZIC3, ZNF345

Down-regulated or lower (300):
AAR2, ABCB11, ABCB6, ACOT7, ACRV1, ACTB, ACTR1A, ACVR2A, AFTPH, AGMAT, AKAP12, ALOXE3, ALS2CL, AP1G2, APBA1, ARGLU1, ARID4B, ARL8B, ASCC1, ASF1B, ATP1A3, ATP5F1D, ATP5MC1, ATP6V0B, B4GALT4,
BBOX1, BIN3, BIRC5, BMP1, BORA, BORCS6, C11orf58, C2orf42, C5orf22, CABP5, CACNA1B, CACNB2, CAMK2B, CARS1, CBLL1, CCDC22, CCDC85C, CCL20, CCNE1, CCR6, CCT4, CD59, CD5L, CDC6, CDIPT,
CDK5RAP2, CFL1, CHCHD3, CLCNKB, CLINT1, CLIP4, CLPX, CMKLR1, CMPK1, CNTNAP2, COL7A1, COPZ1, COQ2, CORO1C, COX6B1, COX7C, CRY2, CRYGD, CSF1R, CYLC1, CYREN, CYTH1, DCTN5, DDB2, DDX46,
DDX54, DERA, DGKZ, DHRS11, DNAJB12, DNASE1L1, DNTTIP2, DR1, DTYMK, DYNC1LI1, E2F6, EBP, EDEM1, EEF1A1, EEF1G, EIF3I, EIF5A2, ELAVL2, ELF1, ELK1, FBXL15, FLNB, FUZ, G6PD, GABARAPL3,
GCFC2, GDE1, GDF11, GEMIN2, GET1, GIPC1, GMFB, GNB1, GPATCH1, GPATCH3, GTF2H1, GTF3C2, H2AC14, H2BC6, HAAO, HAND1, HAUS5, HDAC4, HGC6.3, HIKESHI, HKDC1, HLA-DRB1, HNF1B, HOXC5, HR,
IARS2, IGH, IL17RC, IL23A, IL36RN, INPP5J, INPP5K, INPPL1, ITGA10, ITGAE, ITGB5, ITPA, KAT5, KATNB1, KCNAB2, KCNJ6, KIAA0586, KLC2, KLHL36, KYNU, LAMB3, LLGL2, LMTK2, LRAT, LRCH4,
LSM3, LUC7L, LYRM1, M6PR, MAB21L2, MAMLD1, MAP2K2, MAPRE3, MBTPS2, MCM10, ME3, MED8, MFAP3, MFN2, MIOS, MIPEP, MKI67, MLX, MPL, MRPL20, MSH6, MTMR14, MTRR, MYO1C, NAPG,
NCAPH, NDUFAF5, NDUFS7, NIF3L1, NIPSNAP1, NPTX2, NR1H3, NRBF2, NUBP2, NUP205, P4HA2, PACS2, PAFAH1B3, PDE8A, PFDN5, PGAM1, PKP3, PLSCR1, PLXDC1, POFUT1, POLD4, POLR3F, PPA1, PPIA, PPIEL,
PPIH, PPP1R3D, PPWD1, PRDM16, PRKAA2, PROSER1, PRSS8, PSD4, PSEN2, PSMD6, PSMG2, PSPN, PTBP1, PUF60, RAB11A, RAC3, RAN, RANBP6, RANBP9, RCE1, RFK, RIOK2, RNF126P1, RNF38, RNF8,
RPL39, RPLP0, RPLP1, RPN1, RPS15, RPS17, RPS2, RPS23, RPS27, RPS29, RPS3, RPS4X, RPS6KA4, RPS8, RPSA, RUNX2, S100A3, SEC61B, SGPP1, SH2B1, SH3GL1, SLC35D2, SLC6A15, SLC9A5, SOX15,
SOX4, SPDL1, SPHK1, SRRT, SRSF10, SRSF3, STAT2, STOML2, STUB1, SURF2, TEDAR, THADA, TIMELESS, TIMP4, TM4SF4, TM7SF3, TMEM147, TMEM50A, TNFSF9, TOLLIP, TOM1, TOP3A, TOP6BL, TP53TG5, TRAF3,
TRIM14, TROAP, TRPC1, TSSC4, TTC1, TTC12, U2SURP, UBE2NL, UBR7, UPF3A, URI1, USP32, USP33, UXT, VLDLR, VPS37B, VSIG10, WDR3, WRAP53, XPO4, ZKSCAN7, ZMIZ2, ZMYM1, ZNF282, ZNHIT3

Set: GPR152 knockdown 96h A549
